Organism: Homo sapiens
Source: Harmonizome dataset CMAP Signatures of Differentially Expressed Genes for Small Molecules
Set type: small molecule perturbation
Association: gene-small molecule associations by differential expression of gene following small molecule perturbation
Measurement: gene expression by microarray

Increased expression (99):
- COL16A1 (collagen type XVI alpha 1 chain)
- ZC3H13 (zinc finger CCCH-type containing 13)
- OVGP1 (oviductal glycoprotein 1)
- HTR2A (5-hydroxytryptamine receptor 2A)
- ANPEP (alanyl aminopeptidase, membrane)
- TNFRSF11B (TNF receptor superfamily member 11b)
- BABAM2 (BRISC and BRCA1 A complex member 2)
- PDE6C (phosphodiesterase 6C)
- ST6GAL1 (ST6 beta-galactoside alpha-2,6-sialyltransferase 1)
- GM2A (ganglioside GM2 activator)
- GPSM3 (G protein signaling modulator 3)
- IZUMO4 (IZUMO family member 4)
- RNASE2 (ribonuclease A family member 2)
- CYP27A1 (cytochrome P450 family 27 subfamily A member 1)
- PRKCA (protein kinase C alpha)
- PTAFR (platelet activating factor receptor)
- NR4A1 (nuclear receptor subfamily 4 group A member 1)
- ARTN (artemin)
- CD48 (CD48 molecule)
- LAT2 (linker for activation of T cells family member 2)
- CEND1 (cell cycle exit and neuronal differentiation 1)
- REL (REL proto-oncogene, NF-kB subunit)
- OGDHL (oxoglutarate dehydrogenase L)
- MEGF6 (multiple EGF like domains 6)
- TFPI (tissue factor pathway inhibitor)
- KIF1C (kinesin family member 1C)
- MYOF (myoferlin)
- MATN1 (matrilin 1)
- GZMK (granzyme K)
- FBXW4P1 (F-box and WD repeat domain containing 4 pseudogene 1)
- TTLL3 (tubulin tyrosine ligase like 3)
- CAV3 (caveolin 3)
- ICOSLG (inducible T cell costimulator ligand)
- NUP188 (nucleoporin 188)
- NEUROD6 (neuronal differentiation 6)
- ADGRA2 (adhesion G protein-coupled receptor A2)
- GAD1 (glutamate decarboxylase 1)
- ELAVL3 (ELAV like RNA binding protein 3)
- MIR622 (microRNA 622)
- SP100 (SP100 nuclear body protein)
- PRPF18 (pre-mRNA processing factor 18)
- SLC25A30 (solute carrier family 25 member 30)
- COMMD4 (COMM domain containing 4)
- HOXA6 (homeobox A6)
- TACSTD2 (tumor associated calcium signal transducer 2)
- HR (HR lysine demethylase and nuclear receptor corepressor)
- MBD2 (methyl-CpG binding domain protein 2)
- COBLL1 (cordon-bleu WH2 repeat protein like 1)
- OAZ3 (ornithine decarboxylase antizyme 3)
- KLHL25 (kelch like family member 25)
- SERHL2 (serine hydrolase like 2)
- BRF1 (BRF1 general transcription factor IIIB subunit)
- CASP2 (caspase 2)
- ZNF197 (zinc finger protein 197)
- ARID5A (AT-rich interaction domain 5A)
- MYO15B (myosin XVB)
- FHL1 (four and a half LIM domains 1)
- TBC1D8 (TBC1 domain family member 8)
- SCUBE3 (signal peptide, CUB domain and EGF like domain containing 3)
- UBA6 (ubiquitin like modifier activating enzyme 6)
- SLC22A6 (solute carrier family 22 member 6)
- CACNA1I (calcium voltage-gated channel subunit alpha1 I)
- ITGA2B (integrin subunit alpha 2b)
- PCDHGA3 (protocadherin gamma subfamily A, 3)
- MEF2D (myocyte enhancer factor 2D)
- EFNB3 (ephrin B3)
- TRBC1 (T cell receptor beta constant 1)
- PRDM14 (PR/SET domain 14)
- TGM4 (transglutaminase 4)
- MARK2 (microtubule affinity regulating kinase 2)
- SLC3A1 (solute carrier family 3 member 1)
- NAB1 (NGFI-A binding protein 1)
- ATP1A3 (ATPase Na+/K+ transporting subunit alpha 3)
- EHMT2 (euchromatic histone lysine methyltransferase 2)
- FKBP10 (FKBP prolyl isomerase 10)
- STYK1 (STY kinase 1)
- ANGPTL2 (angiopoietin like 2)
- SORBS1 (sorbin and SH3 domain containing 1)
- C11orf16 (chromosome 11 open reading frame 16)
- PPIL2 (peptidylprolyl isomerase like 2)
- PTGDS (prostaglandin D2 synthase)
- NUP214 (nucleoporin 214)
- PDZK1IP1 (PDZK1 interacting protein 1)
- PTGER3 (prostaglandin E receptor 3)
- RGS12 (regulator of G protein signaling 12)
- ECM1 (extracellular matrix protein 1)
- DGCR8 (DGCR8 microprocessor complex subunit)
- PTCRA (pre T cell antigen receptor alpha)
- TBXA2R (thromboxane A2 receptor)
- MEAK7 (MTOR associated protein MEAK7)
- TMEM212 (transmembrane protein 212)
- ARHGEF17 (Rho guanine nucleotide exchange factor 17)
- TAS2R1 (taste 2 receptor member 1)
- NRF1 (nuclear respiratory factor 1)
- PHLDB1 (pleckstrin homology like domain family B member 1)
- PDCD2 (programmed cell death 2)
- CCDC71 (coiled-coil domain containing 71)
- CNOT9 (CCR4-NOT transcription complex subunit 9)
- TRPM3 (transient receptor potential cation channel subfamily M member 3)

Decreased expression (98):
- ACSF2 (acyl-CoA synthetase family member 2)
- ACSL4 (acyl-CoA synthetase long chain family member 4)
- ACTL8 (actin like 8)
- AHNAK2 (AHNAK nucleoprotein 2)
- ALPK1 (alpha kinase 1)
- ANP32A-IT1 (ANP32A intronic transcript 1)
- ARHGDIB (Rho GDP dissociation inhibitor beta)
- ARID3B (AT-rich interaction domain 3B)
- BAHD1 (bromo adjacent homology domain containing 1)
- C3 (complement C3)
- CDK18 (cyclin dependent kinase 18)
- CDKAL1 (CDKAL1 threonylcarbamoyladenosine tRNA methylthiotransferase)
- CENPO (centromere protein O)
- CNR2 (cannabinoid receptor 2)
- CUL9 (cullin 9)
- CYP4F11 (cytochrome P450 family 4 subfamily F member 11)
- DBF4B (DBF4B-CDC7 kinase regulatory subunit)
- DEAF1 (DEAF1 transcription factor)
- DGAT1 (diacylglycerol O-acyltransferase 1)
- DNAI4 (dynein axonemal intermediate chain 4)
- DNAL4 (dynein axonemal light chain 4)
- DNALI1 (dynein axonemal light intermediate chain 1)
- DRC9 (dynein regulatory complex subunit 9)
- EMSY (EMSY transcriptional repressor, BRCA2 interacting)
- EPPK1 (epiplakin 1)
- ERCC5 (ERCC excision repair 5, endonuclease)
- F3 (coagulation factor III, tissue factor)
- FAM53B (family with sequence similarity 53 member B)
- FLJ22184
- GABRB2 (gamma-aminobutyric acid type A receptor subunit beta2)
- GFPT2 (glutamine--fructose-6-phosphate transaminase 2)
- GPRASP3 (G protein-coupled receptor associated sorting protein family member 3)
- GUSBP3 (GUSB pseudogene 3)
- H2AC14 (H2A clustered histone 14)
- HDAC5 (histone deacetylase 5)
- HERC5 (HECT and RLD domain containing E3 ubiquitin protein ligase 5)
- HMG20A (high mobility group 20A)
- HMOX1 (heme oxygenase 1)
- HNRNPA3P1 (heterogeneous nuclear ribonucleoprotein A3 pseudogene 1)
- HOXB2 (homeobox B2)
- IFT54 (intraflagellar transport 54)
- IL1RAPL2 (interleukin 1 receptor accessory protein like 2)
- IQSEC2 (IQ motif and Sec7 domain ArfGEF 2)
- KANSL1L (KAT8 regulatory NSL complex subunit 1 like)
- KCTD17 (potassium channel tetramerization domain containing 17)
- KIAA0894
- KLC2 (kinesin light chain 2)
- LAIR2 (leukocyte associated immunoglobulin like receptor 2)
- LAMP3 (lysosome associated membrane protein 3)
- LOC100287590
- LOC202181
- MACF1 (microtubule actin crosslinking factor 1)
- MICAL1 (microtubule associated monooxygenase, calponin and LIM domain containing 1)
- MMP15 (matrix metallopeptidase 15)
- N4BP3 (NEDD4 binding protein 3)
- NACA2 (nascent polypeptide associated complex subunit alpha 2)
- NOS1AP (nitric oxide synthase 1 adaptor protein)
- NT5DC3 (5'-nucleotidase domain containing 3)
- NXPH4 (neurexophilin 4)
- OR2B6 (olfactory receptor family 2 subfamily B member 6)
- PCDHA6 (protocadherin alpha 6)
- PCDHB13 (protocadherin beta 13)
- PCOTH (prostate and testis expressed opposite C1QTNF9B and MIPEP)
- PDE12 (phosphodiesterase 12)
- PLEKHO2 (pleckstrin homology domain containing O2)
- PODNL1 (podocan like 1)
- POMT2 (protein O-mannosyltransferase 2)
- PRAMEF11 (PRAME family member 11)
- PRELID3A (PRELI domain containing 3A)
- RALGPS2 (Ral GEF with PH domain and SH3 binding motif 2)
- RGP1 (RGP1 partner of RAB6A GEF complex)
- RHOBTB2 (Rho related BTB domain containing 2)
- RNF2 (ring finger protein 2)
- SAYSD1 (SAYSVFN motif domain containing 1)
- SEMA7A (semaphorin 7A (JohnMiltonHagen blood group))
- SLC16A10 (solute carrier family 16 member 10)
- SLC22A4 (solute carrier family 22 member 4)
- SLC24A3 (solute carrier family 24 member 3)
- SLC41A3 (solute carrier family 41 member 3)
- SMIM14 (small integral membrane protein 14)
- SPEG (striated muscle enriched protein kinase)
- SPTBN2 (spectrin beta, non-erythrocytic 2)
- SUZ12P1 (SUZ12 pseudogene 1)
- SYCP2 (synaptonemal complex protein 2)
- TBC1D2 (TBC1 domain family member 2)
- TBL1XR1 (TBL1X/Y related 1)
- TEP1 (telomerase associated protein 1)
- TMEM120B (transmembrane protein 120B)
- TMPRSS4 (transmembrane serine protease 4)
- UNKL (unk like zinc finger)
- VPS50 (VPS50 subunit of EARP/GARPII complex)
- WDR33 (WD repeat domain 33)
- WDR62 (WD repeat domain 62)
- XAB2 (XPA binding protein 2)
- ZFP37 (ZFP37 zinc finger protein)
- ZNF137P (zinc finger protein 137, pseudogene)
- ZNF230 (zinc finger protein 230)
- ZNF611 (zinc finger protein 611)

Gene set: paracetamol-3364
